Organism: Homo sapiens
Source: Enrichr library RNA-Seq Disease Gene and Drug Signatures from GEO
Set type: genes differentially expressed between conditions of a GEO RNA-seq study
Resource: http://www.ncbi.nlm.nih.gov/geo/

Up-regulated or higher (497):
ABCA1, ABCE1, AC010970, ACP1, ADIPOR2, AEN, AFF4, AGRN, AHRR, ALDOA, ANKLE2, ANKRD11, ANP32B, AP000769, AP2M1, AP5Z1, APLP2, APP, ARHGEF2, ARPC2, ASAH1, ASNS, ASTN2, ATF4, ATP6AP1,
ATP6AP2, ATP6V1G1, ATXN2L, AZIN1, B2M, BAZ1B, BCLAF1, BLOC1S6, BMI1, BRD4, BSG, BTF3, BTF3L4, C12orf57, C15orf40, C1orf198, CALU, CAMK2N1, CAMSAP1, CANX, CAPN2, CARS1, CBS, CCDC85B, CCNG1,
CCPG1, CD151, CD164, CD44, CD63, CD81, CD99, CDC42EP1, CDKN1A, CEBPB, CEBPG, CHCHD2, CHD2, CIZ1, CLCN7, CLDN1, CMB9-22P13, CNIH1, COL18A1, COL4A2, COL6A1, COL6A2, COX19, CPSF7, CRIM1,
CSDE1, CSGALNACT2, CSNK1D, CSNK1E, CTDNEP1, CTSB, CTSD, CTTN, CYB5R3, DAP, DAZAP1, DDIT3, DDIT4, DDOST, DDR2, DDX21, DDX39B, DDX42, DESI2, DIDO1, DKK3, DNAJC5, DNAJC8, DOCK9, DRAM1,
DRAP1, E2F7, ECM1, EDIL3, EEF1A1, EEF1B2, EEF1D, EEF1G, EEF2, EFEMP2, EID3, EIF1, EIF2S2, EIF2S3, EIF3B, EIF3C, EIF3CL, EIF3F, EIF3G, EIF3L, EIF4H, EIF5, EIF5A, EMC1, ENO1,
ENOPH1, ERP29, F2R, FAM168B, FAM241A, FAU, FBRS, FHL2, FKBP10, FKBP1A, FKBP8, FLOT1, FNBP4, FOSL1, FOXM1, FSTL1, FTH1, FXYD5, GADD45A, GANAB, GAPDH, GARS1, GATAD1, GATAD2A, GCLM,
GDF15, GFPT1, GHITM, GNAS, GNB1, GOLGA3, GPC1, GPX8, GRN, HAPSTR1, HDGF, HDLBP, HEXA, HINT1, HLA-A, HLA-B, HLA-C, HLA-DQA1, HMOX1, HNRNPA1, HNRNPA3, HNRNPC, HNRNPD, HNRNPDL, HNRNPF,
HNRNPH1, HNRNPH3, HNRNPR, HNRNPUL1, HSP90B1, HSPA13, HSPA9, HSPG2, ICMT, IER3, IFRD1, IGF2R, IGFBP3, IGFBP7, ILF3, JDP2, KDELR2, KIAA1328, KIF1C, KLHL21, KMT5A, KPNA5, KPNB1, LAMB2, LAMP1,
LARP1, LARS1, LATS2, LEMD2, LGALS1, LONP1, LOX, LOXL2, LRP10, LRPPRC, LRRC75A, LTAP1, LTO1, M6PR, MAFG, MAMDC2, MAP1LC3B, MAP3K7CL, MARS1, MATR3, MCFD2, MCM5, MDM2, MED10, MFGE8,
MGRN1, MIPOL1, MMP1, MMP14, MMP2, MORC4, MSANTD3, MT-ND1, MTDH, MTHFD2, MTRNR2L1, MTRNR2L12, MTRNR2L6, MTRNR2L8, NACA, NADK, NAP1L1, NARS1, NBPF19, NEDD4, NFE2L1, NFE2L2, NGRN, NIBAN1, NME1,
NOTCH3, NPIPA1, NPIPB3, NPIPB5, NPM1, NSD2, NUCB1, NUCLEOLIN, NUP58, NUPR1, ODC1, OS9, P4HA2, P4HB, PABPC4, PABPN1, PCBP2, PCF11, PCNP, PCNX4, PCOLCE, PDIA3, PDPK1, PDPR, PEA15,
PFKFB4, PFN1, PHGDH, PHLDA3, PI4KB, PLD3, PLOD1, PLXNB2, PPIA, PPP1R14B, PPP1R15A, PPP1R18, PPP4R3A, PRDM4, PRELID3B, PRKCSH, PSAP, PSAT1, PTK7, PTP4A1, PTP4A2, PTTG1IP, PUM2, PVR, PXDN,
QSOX1, RAB18, RACK1, RAD23B, RAI14, RAPGEF1, RASGRF2, RASSF1, RBBP6, RBM14, RBM33, RCAN1, RCN1, REPIN1, RIMOC1, RND3, RNF114, RNF4, RNF6, RNPS1, RP11-231C14, RPAP2, RPL10, RPL11, RPL13,
RPL13A, RPL14, RPL15, RPL17, RPL18, RPL18A, RPL19, RPL21, RPL22, RPL23, RPL23A, RPL23AP42, RPL24, RPL26, RPL27, RPL27A, RPL28, RPL29, RPL30, RPL31, RPL32, RPL35, RPL35A, RPL36, RPL36A,
RPL37, RPL37A, RPL38, RPL39, RPL4, RPL41, RPL5, RPL6, RPL7, RPL7A, RPL8, RPL9, RPLP0, RPLP1, RPLP2, RPN2, RPS10, RPS11, RPS12, RPS13, RPS14, RPS15, RPS15A, RPS16, RPS17,
RPS18, RPS19, RPS2, RPS20, RPS21, RPS23, RPS24, RPS25, RPS27, RPS27A, RPS28, RPS29, RPS3, RPS3A, RPS4X, RPS5, RPS6, RPS7, RPS8, RPSA, RRAGC, RSL24D1, SAFB, SAFB2, SARS1,
SART3, SCRIB, SDF4, SEC61A1, SEC62, SENP3, SEPHS2, SERF2, SERPINE1, SESN2, SETD5, SF1, SFPQ, SH2D5, SHMT2, SLC1A5, SLC25A3, SLC39A14, SLC39A7, SLC3A2, SLC7A1, SLC7A11, SLC7A5, SLTM, SMAD2,
SMG1, SMG5, SNHG32, SOD2, SPON2, SRSF1, SRSF7, SRXN1, SSH1, SSU72, STC2, STK24, STOM, SULT1B1, SUPT16H, SYNE1, TAF9, TAGLN, TARDBP, TARS1, TBC1D20, TBC1D8B, TCEA1, TGFBI, TGFBRAP1,
THRAP3, TIMP1, TIMP2, TIMP3, TMED2, TMED7, TMEM45A, TMEM59, TNFRSF10B, TNFRSF10D, TPM4, TPT1, TRAM2, TRIB3, TRIM8, TSPYL4, TXNDC5, TXNRD1, UBA2, UBA52, UBE2J2, UPP1, USP22, USP36, VEGFA,
VEZF1, WARS1, WASH5P, WDR43, WDR45B, WDR82, WHAMM, WWC3, XPOT, YARS1, YBX1, ZCCHC14, ZFAND3, ZMAT3, ZNF316, ZNF37A, ZNF432, ZNF587B, ZNF598, ZNF664, ZNF770, ZYX

Down-regulated or lower (494):
ABLIM3, ACIN1, ACLY, ACO1, ACSL4, ACTB, ACTG1, ACTN1, ACTN4, ACTR1A, ACTR2, ACTR3, ADAM19, ADAMTS5, ADD3, AHNAK, AHNAK2, AHR, ALCAM, AMIGO2, ANKRD52, ANLN, ANO6, ANTXR1, ANXA1,
ANXA11, ANXA2, ANXA6, AP2B1, ARCN1, ARF3, ARFGEF1, ARHGAP1, ARHGEF17, ARMC9, ARPC5, ASCC3, ASPH, ATOSB, ATP13A3, ATP2A2, ATP2B4, ATP5F1A, ATP6V0A1, ATP6V1A, ATP8B2, ATP9A, BAG3, BASP1, BMPR2,
BPGM, C2CD2, CAB39, CALD1, CALM1, CALM2, CALM3, CAND1, CAP1, CAPN1, CAPRIN1, CAPZB, CAV1, CAVIN1, CBX5, CCDC50, CCDC9B, CCN1, CCN2, CCND1, CD248, CD276, CD59, CDC42, CDC42EP3,
CDC50A, CDH6, CDK6, CDKN2B, CEMIP2, CEP170, CHD4, CHPF2, CHRM2, CLIP2, CLTC, CNN2, CNN3, CNOT12, COL12A1, COL1A1, COL1A2, COL4A1, COL5A1, COL6A3, COL7A1, COLEC10, COPB2, COPG1, CREB3L1,
CREB3L2, CTHRC1, CTIF, CTNNA1, CTNNB1, CTNND1, CYP2S1, DBN1, DCAF7, DCBLD2, DDX17, DENND2B, DHCR24, DLC1, DLGAP4, DNAJA1, DNAJC13, DPYSL3, DUSP6, DYNC1H1, DYNC1I2, DYNLL1, EGFR, EHD1, EHD2,
EIF2AK1, EIF4A1, EIF4A2, EIF4EBP2, EIF4G1, EIF4G3, EMP1, ENC1, EPG5, EPHB2, ERBIN, ERGIC1, ERLEC1, ESYT1, EXOC6B, EXT1, EZR, F3, FAM114A1, FAM20C, FASN, FAT1, FBN1, FHOD1, FLNA,
FLNB, FLNC, FNDC3B, FRMD6, FSCN1, FTL, FURIN, FYCO1, FZD6, FZD8, G3BP2, G6PD, GALNT1, GALNT10, GBF1, GDI2, GJA1, GLS, GNG12, GOLIM4, GORASP2, GSN, GTF2I, HEG1, HERC3,
HERC4, HIF1A, HIP1, HIPK2, HMGA1, HMGA2, HMGB1, HMGXB3, HNRNPA2B1, HNRNPAB, HNRNPK, HNRNPL, HNRNPU, HSP90AA1, HSP90AB1, HSPA1A, HSPA1B, HSPA5, HSPA8, HSPB1, HSPH1, HUWE1, HYCC1, IDH1, IFNAR1,
IGF2, IGF2BP3, IGFBP4, IGFBP5, IL4R, IL6ST, ILK, INF2, INPPL1, INSIG1, IPO7, IQGAP1, IRAG1, IRF2BPL, ITGA1, ITGA11, ITGA2, ITGA3, ITGA5, ITGA6, ITGB1, IVNS1ABP, JAK1, JCAD, JUP,
KANK1, KANK2, KCTD12, KIAA0930, KIRREL1, KLF6, KLHL5, KPNA2, KPNA6, LAMB1, LASP1, LDHA, LDLR, LIMK1, LMNA, LMO7, LONP2, LRRC8A, LRRC8C, LUZP1, MACF1, MAGED1, MAN1A2, MAN2A1, MAP1A,
MAP1B, MAP4, MAP7D1, MARCKSL1, MAT2A, MAVS, MCL1, MED15, MGAT5, MGLL, MICAL2, MINK1, MLLT11, MME, MSN, MT-ATP6, MT-ATP8, MT-CO1, MT-CO2, MT-CO3, MT-ND2, MT-ND4, MT-ND4L, MT-ND6, MT1E,
MT2A, MVP, MYADM, MYLK, MYO10, MYO18A, MYO1B, MYO1C, MYO1E, MYO6, MYO9B, NABP1, NACC2, NAV1, NCKAP1, NCOA4, NCOR2, NDST1, NES, NET1, NFAT5, NIBAN2, NMT1, NOP56, NOTCH2,
NQO1, NRBP1, NRK, NT5E, OAT, OGDH, OGT, OSBPL8, OSMR, PABPC1, PAFAH1B1, PAG1, PALLD, PALM2AKAP2, PAPSS2, PARP4, PCDH18, PCYT1A, PDCD6IP, PDE4B, PDE5A, PDGFRA, PDLIM1, PDLIM5, PDLIM7,
PFKFB3, PFKP, PGD, PHLDA1, PHLDB1, PITRM1, PKM, PLAU, PLCB3, PLEC, PLEKHG2, PLIN3, PLS3, PLXNA1, PLXNA3, PLXND1, POLR2A, PPME1, PPP1R12A, PRDX1, PRKACB, PRKAR1A, PRSS23, PSG4, PSMD1,
PSMD2, PSME4, PTBP1, PTMA, PTPRK, PXN, RAB10, RAB3B, RAB5B, RAB7A, RANBP2, RASA1, RBPJ, RFLNB, RFTN1, RGMB, RHBDF1, RHOB, RIPOR3, RNF152, RRAGA, RRBP1, RTN4, RUNX1, SAMD9L,
SCD, SCYL2, SDCBP, SEC14L1, SEC24D, SEC31A, SEMA3A, SEMA5A, SERPINE2, SERPINH1, SH3BP4, SH3KBP1, SH3PXD2A, SHC1, SKIC3, SLC16A3, SLC17A5, SLC20A1, SLC26A2, SLC2A1, SLC35F5, SLC38A2, SLC39A13, SLC4A7, SLC6A6,
SLFN5, SMTN, SMURF2, SND1, SNRNP70, SORT1, SOX4, SPARC, SPRY4, SPTAN1, SPTBN1, SQSTM1, SRSF2, ST3GAL5, STAG2, STAT1, STAT6, STC1, SVIL, TACC1, TAGLN2, TAX1BP3, TBX2, TCAF1, TCIRG1,
TFAP2C, TGFB1, TGFBR2, TGM2, THBS1, TIPARP, TJP1, TM4SF1, TMEM131, TMEM158, TMEM181, TMEM214, TMOD3, TMSB10, TMSB4X, TNFAIP1, TNS3, TP53I11, TP53I3, TP53INP2, TPM1, TPM3, TRIO, TRIOBP, TRIP12,
TRPA1, TRPV2, TSC22D1, TSLIG3A, TUBA1A, TUBA1B, TUBA1C, TUBB, TUBB2A, TUBB3, TUBB4B, TUBB6, TXNIP, UACA, UBA1, UBAP2L, UBB, UHMK1, USO1, USP9X, VASP, VCAN, VCL, VCP, VEGFC,
VIM, VWA5A, WASHC4, WDR1, WDR26, WNK1, WNT5A, WNT5B, XPO1, YAP1, YWHAB, YWHAE, YWHAG, YWHAH, YWHAQ, YWHAZ, ZEB1, ZFP36L1, ZMIZ1

Gene list: LNA 30bcd Human Intestinal Epithelial Cells 100nM-24h GSE79923
Study: GSE79923
